Organism: Homo sapiens
Source: Enrichr library LINCS L1000 Chem Pert
Set type: genes differentially expressed after treatment with a drug or compound
Resource: https://clue.io/

Up-regulated or higher (103):
IL1B, ZNF277, MAFF, EIF4B, VNN1, SERPINB1, HMGA2, LAMB3, SNHG32, CST1, BTG1, NPC1, NUPR1, NOP53, HDAC9, PLEKHA5, ANXA4, FTH1, TFPI, KCNN4, DHRS7, DIAPH2, LAMA3, IRS1, CAMK2N1,
AKAP12, ATP9A, LXN, ZNF91, MME, DUSP22, TNFRSF14, NAP1L1, LAMC2, TPP1, P4HTM, TSPAN31, SQSTM1, AMIGO2, SULT1C2, TRAF3IP2, TFPI2, SINHCAF, IRS2, EGFR, IGBP1, CFD, ITPR3, TUBA1A, ETHE1,
CELF2, EEF2, RRAGD, EIF3E, LGALS3, DUSP1, PLPP2, SAT1, RPL36, RPL22, RNASET2, ABCA1, DNAJB2, SOS2, OPTN, SOD2, RNMT, LETMD1, APOD, MMP1, BCL2A1, FBN2, CIRBP, SPON2, OLFM4,
MAP1B, GRN, ICAM1, NPIPB3, CUTA, SERPINF1, CTSB, AREG, RGS10, TGM2, SRPX, IGF2BP2, SNCA, CD55, BHLHE41, FAXDC2, PTHLH, N4BP2L1, SERPINB9, DUSP4, IGF2R, VAT1, GCNT3, AOX1, FXR1,
RIOK3, LTA4H, MYC

Down-regulated or lower (128):
CALR, SMC4, RFC3, ATAD2, RPA3, FEN1, UBE2S, KIF20A, APOBEC3B, NEK2, ZWINT, TOP2A, NET1, SPC25, ASPM, RAD51C, VRK1, DDIT4, CHEK2, TK1, GTSE1, RGS1, SMC2, EZH2, MCM4,
MYBL2, TACC3, STMN1, DLGAP5, NPY, MYCBP, KIF23, MCM10, GBP1, CDK1, ITGB1BP1, ELOVL6, MCAM, OIP5, CENPF, CENPE, IDI1, PCNA, KPNA2, NCAPG2, CCNE2, TMPO, CDC25A, RACGAP1, EBP,
GINS2, TPX2, DTL, CYCS, CCNF, PARP2, CDC6, DHCR7, MCM5, CDC7, CDC20, YKT6, CIT, CDCA3, MSMO1, IGL, TIMELESS, RPA2, TRIP13, PHGDH, HMGCS1, CENPU, FABP5, RRM2, CKS1B,
DNAJC9, SHCBP1, POSTN, KCNE4, NCAPG, AQP3, SUV39H1, SCD, BIRC5, CNN3, H4C3, HMMR, NEIL3, CDC45, MAP7, ASF1B, GATA3, PPP3CA, MELK, BUB1, SKP2, RNASEH2A, EXO1, CDKN3, CKS2,
NCAPH, PLK1, HAT1, KIF14, DHCR24, PBK, GINS1, SRSF7, KIF18B, FOXM1, CDCA8, HACD3, CCNA2, FGFR3, GRIA2, GCLM, FDFT1, RFC5, SERPINI1, PCLAF, AURKA, UBE2C, TSPYL5, CENPA, MAD2L1,
CEP55, SNAP25, INSIG1

Set: LJP006 HME1 24H-AZD-8055-3.33
